# CPC020 A549 6H-BRD-K78373679-10.0

Organism: Homo sapiens
Source: Enrichr library LINCS L1000 Chem Pert
Set type: genes differentially expressed after treatment with a drug or compound
Resource: https://clue.io/

Up-regulated or higher (87):
SLC5A6, HLA-DRA, PLEKHH3, NTRK2, IGFBP1, FBLN2, SOS2, ELOC, AURKA, MVP, APMAP, APOBEC3A, CDC14B, CIAPIN1, INPP5B, MEAK7, IL22RA1, ITGA2, DTNA, NRF1, LGI1, SLC27A3, NPHP4, ZWINT, GPER1,
C11orf71, CHERP, CASP6, HAVCR1, ECPAS, ATP6V0A1, FAM13B, ATG12, CCDC144A, LAP3, ADRA2B, FLJ42627, RBPMS, SCRN1, CTSE, EIF4B, CACNG5, ALMS1, NFKBIA, PDE4DIP, APEH, TRIM13, RETREG2, MTFR1, HS3ST3A1,
B9D2, PGGHG, TIPARP, ATP2B4, BCAP29, ITGA8, DNTTIP2, TCF12, ZNF451, ADRA2A, CACNG4, ADGRG1, BAHD1, AAK1, ADGRB1, CYP1A2, GNG13, CCDC59, HNRNPH2, CHCHD7, ABI2, LILRB3, PNOC, BTBD2, NPRL3,
IKZF1, ALOX5AP, DACT1, CCNB2, ENPP1, CASP10, ATF4, APOBEC3B, PRCP, ADRB3, DHX9, IDE

Down-regulated or lower (61):
- ADK (adenosine kinase)
- AGPAT1 (1-acylglycerol-3-phosphate O-acyltransferase 1)
- AKAP13 (A-kinase anchoring protein 13)
- AKTIP (AKT interacting protein)
- ANGPT2 (angiopoietin 2)
- ANK2 (ankyrin 2)
- AP3S2 (adaptor related protein complex 3 subunit sigma 2)
- AQP1 (aquaporin 1 (Colton blood group))
- ARHGEF18 (Rho/Rac guanine nucleotide exchange factor 18)
- ARL4C (ARF like GTPase 4C)
- BBS4 (Bardet-Biedl syndrome 4)
- CA5A (carbonic anhydrase 5A)
- CACNA1I (calcium voltage-gated channel subunit alpha1 I)
- CADM4 (cell adhesion molecule 4)
- CARMIL1 (capping protein regulator and myosin 1 linker 1)
- CBLB (Cbl proto-oncogene B)
- CCDC15 (coiled-coil domain containing 15)
- CD7 (CD7 molecule)
- CLEC4M (C-type lectin domain family 4 member M)
- CLPTM1 (CLPTM1 regulator of GABA type A receptor forward trafficking)
- COBLL1 (cordon-bleu WH2 repeat protein like 1)
- CTRB2 (chymotrypsinogen B2)
- DAP (death associated protein)
- DICER1 (dicer 1, ribonuclease III)
- DKC1 (dyskerin pseudouridine synthase 1)
- DLGAP1 (DLG associated protein 1)
- DOCK5 (dedicator of cytokinesis 5)
- DPF2 (double PHD fingers 2)
- FAT1 (FAT atypical cadherin 1)
- FBXO38 (F-box protein 38)
- FPR2 (formyl peptide receptor 2)
- FTSJ1 (FtsJ RNA 2'-O-methyltransferase 1)
- GAPDH (glyceraldehyde-3-phosphate dehydrogenase)
- GNL3L (G protein nucleolar 3 like)
- GPD2 (glycerol-3-phosphate dehydrogenase 2)
- HFE (homeostatic iron regulator)
- HSPH1 (heat shock protein family H (Hsp110) member 1)
- IFNA2 (interferon alpha 2)
- IL16 (interleukin 16)
- IL27RA (interleukin 27 receptor subunit alpha)
- IL6ST (interleukin 6 cytokine family signal transducer)
- IVD (isovaleryl-CoA dehydrogenase)
- LHX1 (LIM homeobox 1)
- MELK (maternal embryonic leucine zipper kinase)
- MSH6 (mutS homolog 6)
- NGRN (neugrin, neurite outgrowth associated)
- NOSIP (nitric oxide synthase interacting protein)
- NR0B1 (nuclear receptor subfamily 0 group B member 1)
- NR0B2 (nuclear receptor subfamily 0 group B member 2)
- NSUN6 (NOP2/Sun RNA methyltransferase 6)
- PPP6R1 (protein phosphatase 6 regulatory subunit 1)
- PTK2B (protein tyrosine kinase 2 beta)
- SGF29 (SAGA complex associated factor 29)
- SH3BP5 (SH3 domain binding protein 5)
- SKP1 (S-phase kinase associated protein 1)
- STXBP2 (syntaxin binding protein 2)
- TCEA2 (transcription elongation factor A2)
- TNIP1 (TNFAIP3 interacting protein 1)
- TSPAN4 (tetraspanin 4)
- XBP1 (X-box binding protein 1)
- ZMIZ1 (zinc finger MIZ-type containing 1)
